# GSE197555 0 V 2 TRAMETINIB HUMAN

Organism: Homo sapiens
Source: Enrichr library RummaGEO DrugPerturbations 2025
Set type: genes differentially expressed after treatment with a drug or compound
Resource: https://rummageo.com/

Up-regulated or higher (1113):
A4GALT, AASS, ABCA7, ABCB6, ABCC1, ABCC2, ABCC9, ABHD2, ABHD4, ABI3BP, ABL1, ABLIM1, ACAA1, ACADM, ACADSB, ACADVL, ACAP3, ACBD4, ACCS, ACIN1, ACOT9, ACTR3, ADAM23, ADAM9, ADAMTS7,
ADD1, ADD3, ADGRG1, ADGRG2, ADGRV1, ADHFE1, ADPRHL1, ADSS1, AFDN, AFF3, AGO4, AGTPBP1, AHCYL1, AHDC1, AHNAK, AHNAK2, AK1, AKR1C1, AKR1C2, AKR1C3, ALDH3A1, ALDH3B1, ALDH4A1, ALPK2, ANK3,
ANKRD33B, ANKRD50, ANKRD6, ANXA2, AOPEP, AP1G1, AP1G2, AP2A1, AP2A2, AP2B1, AP3B2, APBB3, APLP1, APOLD1, APPBP2, AQP3, ARAP2, ARB2A, ARHGAP17, ARHGAP23, ARHGAP35, ARHGEF17, ARHGEF37, ARHGEF4, ARHGEF6,
ARID1A, ARL6IP1, ARL6IP4, ARL6IP5, ARMCX3, ARNT2, ARPIN-AP3S2, ARRB2, ARRDC3, ARRDC4, ARSD, ASCL5, ASH1L, ASPH, ASS1, ASXL1, ATAD2B, ATF3, ATF6B, ATF7, ATG16L2, ATL3, ATN1, ATOH8, ATOSA,
ATP1B1, ATP2B4, ATP6AP1, ATP6AP2, ATP6V0A1, ATP6V0D1, ATP8B2, ATXN1, AVPI1, AXL, B4GALNT1, BAG1, BASP1, BAZ2B, BBS7, BCAR3, BCAS4, BCKDHB, BCL11B, BCL2, BCL9L, BCLAF3, BCOR, BLVRB, BMF,
BMPR2, BRD2, BSDC1, BTBD10, BTBD17, BTBD9, BTG2, C16orf90, C1QTNF6, C1S, C3orf49, C5AR1, C6orf62, CABLES1, CABYR, CACNB2, CADM2, CALCOCO1, CAMK2D, CAMKK1, CAMSAP2, CAPN1, CASP7, CASP9, CASZ1,
CAV1, CAV2, CAVIN1, CBLN3, CBX4, CC2D1B, CCDC102A, CCDC80, CCDC92, CCN5, CCNG1, CCNYL1, CD109, CD164, CD24, CD59, CD70, CD99L2, CDC25B, CDC42EP4, CDH10, CDH19, CDK19, CDKL5, CDKN1B,
CDKN2C, CDPF1, CDV3, CENPT, CERCAM, CFAP46, CGNL1, CHD4, CHLSN, CHMP1B, CHRD, CHST15, CHST3, CIRBP, CKB, CLASP1, CLEC3B, CLIC2, CLIC3, CLIP1, CLIP4, CLU, CNN3, CNOT12, CNRIP1,
CNTN1, CNTNAP1, COBL, COL12A1, COL16A1, COL1A1, COL4A3, COL4A4, COL5A1, COL5A2, COL6A1, COL8A1, COL9A3, COMMD3, COPZ2, COX8C, COXFA4L3, CPEB2, CPLANE1, CPNE1, CREB3L4, CREBZF, CRIP2, CRYAB, CSGALNACT1,
CST3, CSTB, CT45A10, CTIF, CTNNA1, CTSA, CTSO, CTSZ, CUEDC1, CXXC4, CXXC5, CYB5D2, CYBRD1, CYP1B1, CYP2E1, CYP2F1, CYP39A1, CYP4F11, CYP4F12, CYP4F3, CYS1, CYTH3, CYTL1, DAB2IP, DAG1,
DAGLB, DBN1, DBNDD1, DCAF12, DCLK2, DCTN2, DCTN4, DDAH2, DDIT4, DDIT4L, DDX17, DDX6, DDX60L, DECR1, DENND3, DENND5A, DEPP1, DGKD, DGKQ, DHRS3, DIO2, DIP2A, DIPK1A, DIRAS1, DISP1,
DLG5, DLGAP4, DMXL1, DMXL2, DNAJB2, DNAJB4, DNAJC1, DNASE2, DNER, DNTTIP1, DOK7, DSCAM, DSEL, DSTN, DSTYK, DTX1, DUSP14, DUSP3, DUSP8, DYNC1LI2, DYSF, E4F1, EBF1, ECPAS, EDEM2,
EFHD2, EFNA1, EGF, EGFL7, EGFLAM, EGFR, EHD2, EHD4, EID3, EIF4H, ELAPOR2, ELF3, ELL3, ELOVL5, EMP2, ENAH, ENO3, EPB41, EPB41L1, EPB41L5, EPHA5, EPHX1, EPS8L2, ERBB2, ERC1,
ERMAP, ERMN, ETFDH, EVL, F2RL2, FAM114A1, FAM120A, FAM13B, FAM168A, FAM20B, FAM234A, FANCA, FBLN1, FBN1, FBXL17, FBXL7, FBXL8, FBXO16, FBXO3, FBXO32, FBXO42, FBXW10B, FBXW5, FECH, FGFR2,
FKBP9, FLCN, FLRT2, FMNL1, FNBP1L, FNIP1, FOSL2, FOXN3, FOXO1, FOXO3, FRK, FRMD6, FRY, FSTL3, FTH1, FTO, FZD1, FZD5, FZD9, GAA, GABARAPL1, GALNT11, GALNT17, GBE1, GEN1,
GLCCI1, GLCE, GLDN, GLG1, GNA13, GNAI1, GNAS, GNPTAB, GOLGA8N, GP1BB, GPC1, GPER1, GPR139, GPR153, GPX3, GPX4, GRAMD1A, GRN, GSN, GSR, GSTM2, GTF2I, GTF2IRD1, GYS1, H1-0,
H1-2, H2AC6, H2BC21, H3-3B, H3C7, HACD2, HADHB, HAPLN3, HBA1, HCFC1R1, HCN2, HDAC6, HEATR5A, HECTD2, HECW1, HECW2, HEG1, HERC4, HERPUD1, HEXIM1, HIBADH, HIPK3, HLCS, HMG20B, HMOX1,
HNF1B, HNRNPH1, HOGA1, HOPX, HP1BP3, HPS1, HPSE, HR, HS1BP3, HSF4, HSPA1A, HSPA1B, HSPB1, HSPB6, HSPB8, HSPG2, HTATIP2, ID1, ID2, ID3, IFI6, IFNK, IGFBP5, IGFN1, IL17RC,
IL32, IL6, IL6R, IMPA2, INPP4A, INTS6L, IP6K2, IPPK, IQCN, IQSEC2, IRF9, ITGA1, ITGA7, ITGBL1, ITM2B, ITPR3, JADE1, JAG2, JAK1, JPT1, JUN, JUND, KANSL3, KAZALD1, KCND3,
KCNIP3, KCTD7, KDM2A, KDM5A, KDM5B, KDM5D, KDM6A, KDM6B, KHNYN, KIAA0232, KIAA0319, KIAA0513, KIAA0825, KIAA1217, KIDINS220, KIF13A, KIF16B, KIF1B, KIF20A, KIF27, KIFC2, KITLG, KIZ, KLF10, KLF13,
KLF3, KLF4, KLF6, KLF9, KLHL28, KLHL30, KLHL4, KLHL5, KMT2C, KRABD3, KRCC1, KRT4, L1CAM, LAMB3, LAMP2, LANCL1, LDHD, LIFR, LIMA1, LIMK2, LIMS1, LITAF, LMBR1, LMNA, LMNB2,
LMO7, LOC102724023, LOC102724428, LPIN1, LRFN4, LRP11, LRRC41, LRRC46, LRRFIP1, LTBP1, LTBP3, LUZP1, LXN, LYPLAL1, LYRM9, LYST, MAGED2, MAMDC4, MAN1A2, MAP1B, MAP1LC3B, MAP1LC3C, MAP3K2, MAP3K6, MAP3K8,
MAP4, MAP7, MAPK12, MAPK8IP3, MARCHF8, MARK2, MB21D2, MBNL2, MBTPS1, MCC, MDGA1, MDM2, MEF2D, MEGF6, MEGF9, MEIOB, MEIS3, MELTF, MEPCE, METAP1, METAP2, MFGE8, MFSD11, MFSD12, MFSD6,
MGAT4C, MGST1, MGST3, MIA3, MICAL1, MIDEAS, MINDY1, MINDY3, MINK1, MISP, MITF, MKNK2, MLLT11, MLLT3, MLXIP, MMAB, MN1, MNT, MPP2, MRAS, MRC1, MRC2, MRTFB, MSI2, MSRB3,
MSX1, MSX2, MTARC1, MTCH1, MTERF4, MTFR1L, MTHFR, MTMR11, MUC1, MUSK, MXD4, MXRA7, MYD88, MYL5, MYO10, MYO1E, MYO6, MYOCD, MYPN, NAMPT, NAP1L5, NAPB, NAV2, NAV3, NBPF1,
NBPF19, NCAPG, NCOA1, NCOR1, NCSTN, NDNF, NDRG4, NDST1, NDST4, NEBL, NEFL, NEK1, NEK9, NFATC4, NFE2L1, NFKBIA, NFX1, NID2, NINJ1, NIPA1, NIPSNAP3A, NLGN1, NMRK1, NNT, NOL3,
NOMO1, NPEPL1, NPEPPS, NPM2, NPR1, NQO1, NR0B1, NR1D2, NR3C1, NRAS, NRBP1, NRBP2, NRIP1, NRP1, NSF, NSUN3, NT5C2, NUDT18, NUMA1, NUMBL, NXN, NYNRIN, OGA, OGT, OLFML2A,
OPN3, OPTN, OS9, OSER1, OSGIN2, OXSR1, P2RX4, P2RX7, PABIR1, PAFAH1B1, PALLD, PALM, PAPLN, PARD3B, PARP4, PARP6, PATL2, PAX7, PBXIP1, PCBP4, PCCB, PCDH15, PCDHB16, PCK2, PCNX4,
PCSK5, PCYT1A, PDCD4, PDCD6IP, PDE1A, PDE3A, PDE3B, PDGFRB, PDK4, PDLIM7, PDPK1, PEDS1, PEX11A, PGAP3, PGRMC2, PHGDH, PHKB, PHPT1, PHYKPL, PIK3IP1, PIK3R3, PIKFYVE, PINK1, PIP4K2A, PIP5K1B,
PIP5K1C, PIP5KL1, PISD, PITPNM2, PITPNM3, PKD1, PKP2, PKP3, PLAGL1, PLCB4, PLCD3, PLCD4, PLD3, PLEC, PLEKHA5, PLEKHG3, PLIN3, PLP2, PLPP1, PLXNA3, PLXNB1, PLXNB2, PM20D1, PNKD, PNMA1,
PNPLA2, PNPLA7, POLR3GL, PPARGC1A, PPDPF, PPHLN1, PPIF, PPIP5K1, PPM1A, PPM1B, PPP1R12A, PPP1R15B, PPP1R3C, PPP2R5B, PPP6R2, PPTC7, PRDX5, PREPL, PRKAB2, PRKCB, PRKCSH, PRKD3, PRMT2, PROC, PRPF39,
PRR5L, PRRG4, PRUNE2, PTEN, PTGR1, PTK2, PTPRN, PTPRS, PTRH1, PTTG1IP, PWWP2B, QPCT, QSER1, RAB20, RAB32, RAB3GAP1, RAB40B, RAB5B, RAB6A, RAB7B, RABAC1, RABGAP1L, RABGEF1, RALGDS, RAPGEF1,
RAPGEF2, RARB, RASAL1, RBM20, RDX, RETREG2, RETSAT, REXO5, RFK, RGL3, RHBDF1, RHCG, RHOA, RHOB, RHOF, RHOQ, RHOU, RIOK3, RIPK1, RNASE3, RNASE4, RNASEH2A, RNF185, RNF212, RNF216,
ROBO1, RORA, RRAGC, RSPRY1, RSRP1, RTL10, RTL8C, RTN3, RUNX1, RXRA, S100A10, SAMD11, SAMD9, SASH1, SAV1, SBDS, SCD, SCN3A, SCN9A, SCO2, SCPEP1, SDHA, SEC31A, SEC31B, SELENBP1,
SEMA3B, SEMA3D, SEMA6B, SEPTIN5, SEPTIN8, SERINC1, SERPINB5, SERTAD3, SESN2, SESN3, SETD1B, SETD5, SETD7, SEZ6L2, SFMBT2, SFTPA2, SH2D3C, SH3BGRL, SH3GLB1, SH3GLB2, SH3KBP1, SH3TC1, SHOC2, SHTN1, SIDT2,
SIK2, SIN3B, SIRPA, SIRT2, SKAP2, SLC15A5, SLC16A14, SLC17A5, SLC17A6, SLC22A4, SLC22A5, SLC23A1, SLC25A18, SLC25A27, SLC25A29, SLC30A1, SLC35F5, SLC38A1, SLC3A2, SLC40A1, SLC41A2, SLC44A2, SLC45A4, SLC4A8, SLC50A1,
SLC67A1, SLC6A11, SLC6A6, SLC6A7, SLC7A11, SLC7A5, SLC8B1, SLC9A1, SLC9D1, SLF1, SLTM, SMAD3, SMIM14, SMIM29, SMPD1, SMYD3, SNAI2, SNAP23, SNAP25, SNTA1, SNX19, SNX29, SOAT1, SOD2, SORBS2,
SORBS3, SOX6, SPAG16, SPAG9, SPATA20, SPATS2, SPG11, SPIRE2, SPSB2, SPTAN1, SPTB, SQSTM1, SREBF1, SRPX, SRXN1, SS18, SSBP3, ST6GALNAC2, ST6GALNAC4, STARD9, STAT3, STAT6, STIM1, STK38, STOM,
STPG2, SUN1, SYCP2L, SYNC, SYNE2, SYNGR3, SYNPO, SYNPO2, SYNRG, SYTL2, TACR1, TAGLN, TAGLN2, TANC1, TARS3, TAS2R31, TBC1D9, TBXA2R, TCEAL1, TCIRG1, TDP2, TEKT5, TEKTIP1, TELO2, TENT5A,
TET2, TFG, TGFBI, TGFBR3, THRA, THRAP3, TIA1, TICAM1, TJP3, TKT, TLCD2, TM2D3, TMEM178B, TMEM184A, TMEM230, TMEM265, TMEM45A, TMEM47, TMEM59L, TMEM8B, TMEM9, TMPRSS9, TMTC2, TNFRSF10D, TNFRSF11B,
TNFRSF17, TNFSF9, TNS3, TOB1, TOB2, TP53I3, TP53INP1, TP53INP2, TPPP, TRADD, TRAF3IP2, TRAFD1, TRAK2, TRAM1, TRIM16, TRIM2, TRIM45, TRIM47, TRIM66, TRIM69, TRIML2, TRIO, TRIP10, TRPV1, TSC1,
TSC2, TSC22D1, TSC22D3, TSPAN7, TTC3, TTC39C, TTL, TTLL7, TUBA1A, TUBB2A, TUBB2B, TUBB3, TUFT1, TUG1, TXNDC16, TXNIP, TXNRD1, UBAP1, UBE2H, UBE3B, UBL3, UBL4A, UBTD2, UCHL1, UGDH,
ULK1, UNC93B1, UPF3A, UPRT, USH1C, USP25, USP47, USP9X, VAMP1, VASN, VAT1, VAV3, VCL, VEGFD, VEZT, VPS18, VPS26C, VPS39, VSIR, VWA5A, WARS1, WDR19, WDR44, WDR6, WDTC1,
WNK1, WNT5B, WSB1, WWC2, XYLT1, YPEL5, YWHAG, YWHAH, YWHAQ, ZBTB18, ZBTB7B, ZBTB7C, ZC3H12A, ZDHHC7, ZER1, ZFAND5, ZFHX3, ZFP36, ZFP36L1, ZFX, ZFYVE1, ZKSCAN2, ZMPSTE24, ZMYM3, ZNF213,
ZNF33B, ZNF367, ZNF385A, ZNF467, ZNF598, ZNF746, ZNF747, ZNF76, ZNFX1, ZSCAN30, ZSWIM5, ZSWIM8, ZZEF1

Down-regulated or lower (1591):
CCDC134, ANKRD28, CCT5, MOAP1, HSF1, NUP188, PHLDA1, NCEH1, CDRT15L2, EXOSC2, BMP6, GSC, SNTB1, HSBP1L1, PAQR4, DNMBP, SRPK1, SMOC1, PRMT5, SFXN1, TTC31, SMIM29, NIPAL1, EXOSC4, TMC6,
CHUK, ISOC1, SH2D5, PTGER4, PLA2R1, RGS2, ETF1, EIF1AX, COPS3, VSIG2, ITGA2, DEPTOR, CA12, TMED9, SPPL2A, LRRC20, HSPBP1, DCLRE1B, SLITRK4, CD55, NEMP2, LMNB1, NPC1, MRPS2, AUP1,
NEDD1, KCNC4, RANGAP1, LARGE1, PWP2, TNFRSF12A, CCL28, LRP6, DUSP12, PTPN12, DTWD1, MALL, GNG11, CDCA7L, NHSL1, TMED4, TRABD2B, WDR89, IFITM2, DHX15, SERPINE2, PREB, NUP155, PIK3R1, AHSA1,
NPTX2, GSTO1, MPLKIP, WDR82, ZNF503, DKK1, KIAA0040, C1QBP, CRLF2, SLC10A7, ITGA10, PLD6, TMEM120B, KCNF1, DISC1, UPP1, CXCL1, ILF2, AKAP13, CXCL5, HSPA5, FOXP4, DYNC1H1, TMEM214, LDHA,
ACER2, PTDSS1, YBX3, ASB13, E2F2, LAS1L, AURKA, SLC48A1, FOXM1, PBK, THEM6, NMNAT2, GSKIP, HNRNPUL1, PPP2R5C, SLCO5A1, SLC45A3, TFPI2, PRIM1, SRMS, EFNA5, KIF22, ARL5A, NAA50, TSKU,
LONP1, MCM6, DHODH, ZMYND19, MRPL3, YIPF6, PLK3, ERLIN1, VIT, PMEPA1, EIF5AL1, SLC1A5, AMOTL2, HNRNPAB, COASY, PRKDC, SLC27A5, MACC1, CDCA5, SEPTIN9, LRP8, SOX13, PFN1, OAS3, NOC2L,
NUDT4, MND1, BHLHE40, HDAC7, SEMA5A, ARHGEF16, THAP11, RCC1, TOMM5, ALYREF, UBE2S, ARHGAP29, SEL1L3, LRRC3, ORAI1, STK39, DDX10, DNAJC9, SMARCC1, LAMC2, C1orf174, XRCC5, LRRC63, GLI3, RAP2B,
SLC25A37, TNFAIP3, BUD23, CDCA7, SLC2A3, MAK16, DPAGT1, RASSF2, FASTKD5, ABCG1, TTC32, POLD4, MYO5C, MLLT6, KDELR2, ASAH1, STC1, AGAP1, APLN, PPP2R3B, MSMO1, CDC37, FST, SMC1A, SNRNP40,
SLC29A1, SPRY2, LMNB2, UHRF1, EIF2A, HROB, GINS1, CFLAR, FHL2, RAD51D, NIF3L1, CBFB, MLPH, MCM3, RHBDD1, LMAN1, TCAF2, PDE1C, CDC50B, IMPA1, NGDN, GPAT3, GEMIN4, ITGB4, ADAM19,
CHAF1A, SETD6, BAZ1B, RPAIN, RPN1, CYCS, FAM111A, PODXL2, GALE, C1orf21, LYSET, CDK5R1, HERC5, SERPIND1, SRPRA, SURF4, HAL, ENTR1, PAQR5, GABBR2, BATF3, DHX30, MARS2, PSD3, HYOU1,
FKBP1A, CHCHD4, SUPT16H, ELL2, ARPC1B, TGFB1, ASF1B, SLC35C1, UTP6, MDN1, RAB3C, GALNT12, HJURP, RECQL4, DHFR, FLT4, NAA25, CSTF2, SSRP1, RFT1, EIF3C, MCMBP, KIFC3, KNTC1, NTMT1,
AGPAT5, ACTL8, NAF1, EEF2KMT, CSNK1G2, POLR1G, NPM3, MGAT5, DPYSL2, SH3BP5L, COPS6, NDUFAB1, IPO11, HSP90AA1, RNASEH1, SOAT2, PLPP2, POLR1B, CCND3, ZIC2, THOP1, MAPKAPK3, FNDC3B, SRC, OSMR,
RRP12, FSCN1, IL4R, NOP58, METTL8, POLE2, SLC16A5, PRPF38B, CXCL8, RND3, ILF3, MRPL4, TMED2, DGUOK, CACYBP, UNG, DENND4B, MRPS26, SHANK2, WDR3, CCDC88C, DENND11, PTCD3, DOCK4, TGOLN2,
SNRPF, APPL2, GPR65, KDELR3, PLK2, ERO1A, LEO1, LPCAT1, RARS1, COTL1, FKBP14, ABCE1, GPD2, STT3A, SOCS2, PGM2L1, PPY, VASP, SCRIB, DONSON, NCR3LG1, WDR36, FSTL1, BACE2, NDUFAF4,
WDFY2, ST3GAL3, CALU, ATIC, LARGE2, GABRE, PRPF4, PYCR1, PTGES, GNB1L, DLAT, KRT15, CCT7, PRMT1, SCLY, EIF2S2, GNL3L, TFAP4, SEPTIN11, BLTP2, SHC1, CPNE7, SERBP1, DUSP9, TMEM170B,
TSEN34, WDR75, ARHGAP4, HELLS, SNU13, ISG20L2, NPTX1, MCM8, OTULIN, FRMD4A, SPOUT1, ITGB1, ANAPC1, PLAUR, TIMM13, COL4A2, SMAD2, CLCN2, ZNF365, ENTREP3, C1GALT1C1, AP2S1, NSUN2, CSNK1E, NOP16,
ARHGEF7, EIF4A1, HNRNPA3, SLC25A2, CPT1A, MCM5, RBM28, RBM8A, NOLC1, TCIM, FOXL1, RRM2, CCND1, NCS1, RAD54L, SDF2L1, CUBN, TP53RK, EFTUD2, CHST7, VASH1, BID, FBRSL1, STAMBPL1, MOB4,
ASMTL, ACYP1, STX1A, KIRREL1, BRCA1, WDR62, MRPL50, ARIH2, PRG2, PPIL1, CHSY1, FBXO22, TMEM109, HSPA9, PODXL, RAB39A, SPRY4, NPR2, GGCT, TXK, VARS1, GMNN, ARHGAP26, FZD4, PDE7B,
KLHL23, SHC4, R3HDM1, FJX1, PTBP1, RFC2, SND1, ICOSLG, CARD6, FAM107B, FANCI, HSPA4, PUS7, CYTH1, HNRNPD, TMA16, SPOCK1, IL18R1, DCAF15, HIF1A, LAMTOR5, ATAD2, E2F4, SALL1, SLC16A3,
DNAJB11, SLC75A1, SLC19A1, PPM1F, IL1R1, GGA1, CCT2, NOM1, SERTAD4, SLFNL1, SERPINH1, HSD17B12, ADCY1, DUS1L, HOOK2, TICRR, TEX30, CSRP1, POTEF, IL1RAP, TRIP13, CEP72, PTP4A2, VLDLR, TSPAN14,
MGLL, HBEGF, PSAT1, NT5DC3, DAW1, ATP6V0B, CKS1B, SSR3, P4HA1, PAPSS2, LETM1, NUP107, DBF4, FABP5, RFC4, LPAR1, ZMIZ2, RPS16, ANP32A, AKR1B10, COL4A6, TK1, SLFN5, PGAP6, LRWD1,
CD46, OSR1, MRPL55, TMEM243, METTL9, IPO7, TRIB3, DNAJA3, FCHO1, CBARP, ZNF41, KIF18B, CDC6, SNRPA1, RPS6KA1, HSP90AB1, PMPCA, CDK4, PHF20, ST6GAL1, TGIF1, ANTXR2, CLN8, GPRIN1, PA2G4,
GNL1, SPX, CHST2, PRNP, RNF44, TMEM144, PDCD2, MLKL, PPIL3, CACNG6, SZRD1, PPP1R35, ITGA6, PANK4, TSR1, UXT, NIBAN2, TOP1, SLC27A1, YES1, HNRNPA2B1, DOCK10, AMDHD1, RAB18, UBA2,
TWNK, ADAMTS1, ODF2, POMP, PRKACB, ZNF367, GAS7, EPOP, TNFRSF21, E2F3, FAM89A, GMCL1, WDR74, ACOX2, CHEK2, RNF215, BZW1, CCNE1, SMIM13, HSPD1, LYAR, CCNA2, NCOR2, EXOSC8, ITPA,
NUP93, SGSM1, METTL3, SEC61A1, PCNA, TNFAIP2, NOTCH3, ISG20, AIF1L, DUSP4, MTHFD2, SCAMP3, CSK, ALDH18A1, STEAP3, PFAS, CRY1, DSCC1, SLBP, SPTBN2, SAR1A, MSH6, MCL1, TNIK, ARHGAP12,
WDR5, RHOV, GPATCH4, PLEK2, NPAS2, WDR77, TBC1D8, AEN, RET, PUF60, MTHFD1, VANGL1, GNL3, TXNDC12, SERPINB1, CREM, HIP1R, DHCR7, SLC38A5, OAS1, EIF5A2, HDAC2, UGCG, ANKRD44, PAG1,
SLC26A2, POLA2, CDCP1, TYMS, PAICS, NSD2, TMEM106C, NFATC1, PPARGC1B, ZNF496, TBX2, MSN, DCLK1, PSMC3IP, ALKBH2, MLEC, SOCS6, NOD2, SNX5, PDCD11, MOGS, TMOD1, TMEM201, SLC19A2, PTGR3,
RFC5, PHF10, C5orf34, PFKP, P4HA3, NASP, SCARA5, FIRRM, ARHGEF1, TCF7L2, SUV39H2, SLC39A6, MYBBP1A, KIF26A, TIMM23, RNASEH2A, SIGMAR1, SUV39H1, BCCIP, GLRX2, ZMYND8, UBE3C, ANKH, HSBP1, CCDC93,
ADARB1, WDR46, TRA2B, UNC13A, STK26, LMCD1, PES1, PTPRG, DHCR24, ARVCF, CAVIN2, EIF6, NUP160, FGF13, DDX56, IER3, MAP3K5, SF3B4, POLR2H, CCT4, TUB, OSBPL11, GGA2, ADISSP, SORD,
XPR1, AK2, ENTPD6, NOC3L, PPAN-P2RY11, USB1, ETV4, ERI3, TMX1, QPCTL, PPP1R13L, WWTR1, SVIP, ST8SIA2, ARHGEF2, OTX1, BNC2, SCG2, TERT, SLC11A2, DNMT1, ELAVL1, RBM12, FAM3C, PKMYT1,
PDCD1LG2, BRIX1, RUMY2, CMTM6, UBALD2, RASA3, TRIM41, CSF2RA, POLE, ANTXR1, CSTF2T, WDR90, TOMM6, MAP2K1, IGFL2, SLC20A1, NUBP2, GLO1, TRMT6, MRPL39, EPB41L4B, VRK1, PLAT, CFH, RNF145,
HHEX, UTP11, GDA, SLC38A2, TRAP1, MRM2, SEPTIN10, GOSR2, RSL24D1, VIM, SSR1, IKBKB, SLC9A3, GLRX, GRAMD1B, PTPRF, ZNF738, MASTL, HIRIP3, TBC1D2, NGF, BIRC5, CAMTA1, MMD, GPRC5A,
PLIN4, SOX7, MANF, WNT10B, SEMA3A, PPP1R9B, URB1, EXOC3, CACNG8, NCLN, SH3D19, MMP15, ORC6, JCAD, BMAL2, ENC1, FSTL4, CHL1, MYL12A, CRKL, PLSCR1, TAF4B, NUS1, ZNF273, NAA80,
NRARP, NFYB, CXCR2, MPG, UBAC2, MRPL42, PRPF19, CTU2, IRAK1, SHMT1, STRBP, GTPBP4, KPNB1, MARCKSL1, NCOA7, SH3TC2, FEN1, RRP7A, NCAPG2, TUBA1B, CCDC137, GPX8, MAML1, OSBPL5, TCOF1,
SMARCD2, ABHD11, ARHGEF10, ZWINT, NEDD9, AURKAIP1, ENG, AGK, MIMS2, SURF6, KHSRP, TRMT11, MEST, XRCC2, TOX2, XPOT, PRPS1L1, PSME3, ZNF646, MIS18A, PPID, CCN2, ACTG1, POLE3, DUSP5,
ERRFI1, PFDN2, EML4, ADSL, TONSL, NES, GLYCTK, DCTPP1, NUAK2, NUP62, EXOSC9, RMI2, TNRC18, FXYD5, KICS2, DPP9, RPUSD1, RRP15, MACF1, MBOAT7, DAZAP1, DDX27, EXOC6, MRPS34, MYO19,
U2AF2, CHD1, IARS1, ACD, TXLNG, TXNDC15, CCNH, RWDD4, CMTM4, PRELID1, FKBP4, POLR2D, CMC2, TFRC, BUB1B, NRCAM, UBQLN4, MRPL12, REXO1, TOMM40, B4GALT2, ALDH1A1, LIPG, CLNS1A, MRPL30,
TMEM97, ARRDC2, NDE1, CDC45, METTL2B, CCT8, CNOT7, DMD, HAP1, SUB1, TOR4A, ASPHD1, NEMP1, GNA12, RNPS1, GAN, NALF2, GSTCD, DMAC1, RBMS2, HSPE1, TWF2, RAPGEF3, ERCC6, PDXP,
GLB1L2, IKBIP, ZNF121, VASH2, RAVER1, PYGL, PPP1CC, MSH2, GCH1, SRSF9, PYGB, C5orf24, ESRRA, PGAP1, ADCY8, STK4, ADIPOR2, SLC6A15, LOXL3, BCL7A, SLC7A1, HSPA8, DNAJC5, PDLIM5, NRG1,
GNG12, SH2D4A, DOCK5, NOP56, SOWAHC, MAML3, NIPSNAP1, SLC66A2, TOP1MT, POLR3K, TOMM20, SLC25A10, ACTN1, GPX1, NFKB2, PRKAR1A, CENPK, GOT2, GPRIN3, TSPAN5, UBIAD1, WBP11, RSL1D1, DDX46, OAF,
MPZ, COL15A1, MTAP, SHISAL1, RPS19BP1, RABGGTB, AP1S1, MADD, NUTF2, RNF144B, MRPS23, POC1B, NME4, SRGN, SDC3, EARS2, RSAD1, CUL4A, TMEM132E, PAPOLA, RUMY3, HPCAL1, SINHCAF, JUP, PELP1,
FTSJ1, RSKR, SLC2A13, NTSR1, CENPX, NUDT5, MCAT, QSOX2, GARS1, RTTN, MCM4, DDX51, THOC5, TOP3A, RUVBL1, ESPL1, GPR37, SERPINB9, ALDOC, CHCHD3, ST3GAL5, CASTOR1, COLGALT1, TMEM209, CLDN1,
SH2D2A, LRRC59, AIDA, VEGFC, SF3A3, SNRPB, SPRED1, SFXN2, SIPA1L2, CBX5, SDHB, ITPR1, LSM5, SCYGR4, PRMT3, LYPLA2, RUSC1, TMEM179, ACSL4, HAUS7, IVNS1ABP, ICMT, CNBP, VGF, RAD51,
SH2B3, ADAMTS9, TOX4, JAG1, FOXQ1, METTL2A, RAB1B, ANGPTL2, PGRMC1, PITPNC1, GLRX5, ENOPH1, F2R, RRP1B, GREM2, WDR4, KCNK2, ZSWIM4, HTRA2, OSTC, IRF2BP2, PROCR, TTI1, C12orf75, TMEM161B,
FANCD2, AIFM1, PPA1, AUTS2, M6PR, NUDC, GJD3, EDNRB, CLMN, CDH11, MYEOV, LRIG1, RBMX, KCNG2, TPM4, RAI1, IFNGR2, SLC16A4, CRNKL1, NAA20, ING3, GAR1, SMOX, OSGEPL1, WWC1,
ANAPC5, GSAP, EXOSC7, CD44, ZC3H11A, UBASH3B, PCDH20, PEBP4, HRNR, IMPDH1, EPGN, UXS1, VMA21, RASSF3, PCID2, ATAD3B, PAQR9, TPD52L1, SPIN4, CIAO1, MAPK9, TELO2, PRXL2A, ETV5, TMEM39B,
GJA1, IGF2R, GAS1, PLPP3, ERGIC1, DDX18, CENPV, LAMC1, NR2E3, SLC35B2, RHEBL1, KCNMA1, RO60, MAPK4, MFSD2A, RPP25L, NUP42, LCN1, SHH, SPC24, CDK2, PIGU, FLVCR1, MRAP2, RHBDF2,
WDR12, STYX, PDIA4, DNAJC11, NT5E, BPNT1, PTPRJ, MMS22L, ERI1, MAT2B, TMEM37, GPT2, CDK6, STARD4, ARFGEF3, KNOP1, TGFBR1, PABPC1, DDAH1, PRKCSH, RCN1, TMEM164, ATXN2L, TBC1D4, GIT1,
ACSS3, C11orf98, ZDHHC9, ANXA3, ITGA3, IDH3A, MAT2A, NUDT15, SRF, SCFD2, TFDP1, AHCY, SLC31A1, TMPO, CCDC34, MAGEA1, TGFB2, PUM3, ITPK1, CEMIP2, PAIP2, NETO2, ZNF652, STK25, MED30,
MARCHF4, GINS2, ESM1, HSPH1, RAB27B, BMPER, SHC3, PEA15, QTRT1, CCDC68, HAGHL, CTPS1, SLX9, BMP5, EPB41L3, USP1, GART, USP39, ABCF2, SHMT2, LHX2, IMP4, STIP1, ADAM10, SNRNP25,
SLC25A21, SET, MEA1, SERPINB11, CTNNAL1, WDR76, PDP2, MAP2K3, PNPT1, PPP3CA, PCDHB11, HNRNPF, EVA1C, ANKS6, UTP14A, NADSYN1, NRP2, PSMD12, GEMIN5, EPHA2, CAP1, TPCN1, HOMER3, UTP18, RAP1GAP2,
POP7, KCTD20, CCNO, TPM1, ETV1, MTREX, NAA15, P3H4, PIERCE2, POLD3, GMDS, THSD4, ALG8, PLSCR4, CDH4, CPSF2, NAA10, BEAN1, RPS6KA4, GPATCH11, CLTRN, SART3, LBR, ABCC3, RPH3AL,
P2RY1, CHTF18, EIF4EBP1, SLC39A8, BLK, LSM12, POLR1D, KRT8, SLC35H1, PLCB3, TNFRSF10B, SAPCD2, SAC3D1, HILPDA, DPYSL3, EDEM3, PBX1, AFG2A, NF2, RANBP1, SLC4A11, RIN1, GTF3C3, DNAAF11, COL13A1,
GRPEL2, CLSPN, PXDN, EFR3B, IGF2BP2, DKC1, CKLF, KCTD13, POLD1, GRPEL1, GRWD1, NHP2, ITPRIP, RAB31, AVL9, LPCAT4, C19orf25, ECT2, PLEKHG2, IPO4, TMEM167A, FARSB, IGFBP3, PDAP1, APIP,
ADGRA3, TPM3, TM4SF18, NIBAN1, PHLDA2, RFWD3, ACOT7, SLC19A3, PDE10A, SPRED2, NUP88, SLC39A4, TACC3, RAB3B, KMT5A, ACOD1, NLE1, POLR1A, CISD3, NUF2, MRPL17, GINS4, E2F1, RPP25, PCDHGC3,
NR4A1, RCC2, LDLR, SEH1L, DCBLD2, MBTPS2, EEIG2, SAAL1, CMTM7, TTC7B, PLXNA2, FBL, PKN1, DNAJC12, XBP1, HS6ST2, AHCTF1, SERPINE1, BOP1, KAZN, CD274, OGFOD1, UCK2, NOP2, ASIC1,
KRT18, TCP1, WDHD1, PACC1, CDCA4, CNOT9, KCTD12, MPP3, PITHD1, PAPPA, APEH, TSPAN15, ZNF57, RPE, TTC27, RAD23A, SRP72, LAMA5, CDK7, PRSS23, CDC123, U2AF1, IFRD2, COA7, B4GALT3,
TMEM177, RDH11, ATP1B3, SPRY3, MARK4, SAXO6, SLC25A15, CLPTM1L, TMEM60, UBR7, HMGA1, SYNGR2, JPT2, USP53, LYPD6, SLC16A6, SRSF7, SERPINB2, BOLA3, PAGR1, FOXK1, ERCC2, RIN2, BMS1, PPRC1,
SH3PXD2A, UTP20, JTB, PARD3, DENND1A, MTPAP, SEC13, BRI3BP, FASTKD4, PGAM5, MMP1, CHAF1B, UTP25, KCNH8, CDK1, THOC3, BRSK2, SDC1, GLP2R, BOK, RAB5IF, VDAC1, SMYD5, BRAT1, PRPS2,
STC2, TBXAS1, PIP4K2B, KCNN4, NOL7, EFEMP1, PERP, TMEM186, SPTBN1, DOK1, CDT1, CBX3, CFAP20, TUBGCP3, EXOSC5, FADD, ANGPTL4, TUBB4A, LDLRAD3, PDHX, NCAPD3, GINS3, DCAF13, GRK2, CEP120,
XPO5, RTN1, POLR3D, EME1, SLC35D3, UBE2T, TFPI, THUMPD3, FASN, MYBL2, RXYLT1, ADPGK, PHC1, NANP, SRRM1, RPL22L1, CMIP, ALG3, DTL, EPHA4, TUBG1, FOSL1, MCM7, FHOD1, NSUN5,
MCIDAS, PARP1, HAUS6, DDX11, DUSP7, DTYMK, TFAP2A, VDR, SRPX2, SLC38A1, ADGRL1, RBM47, LAMB1, PRKAA2, BUD13, CMTM3, CCDC86, DCTD, KIAA1958, GCSH, TUBB, F2RL1, PDIA6, MTHFD1L, MCM10,
MAML2, GALNT14, YRDC, HINT3, SH3BGRL3, POLR3E, PHGDH, TRIM27, EBNA1BP2, GMPS, UCHL5, PRDM8, PUS1, LIF, NECTIN1, TEDC2, ALDH1B1, ACTL6A, KATNB1, LYPD1, GADD45A, NSMCE4A, ATAD3A, TUBGCP4, RMND1,
FOXF1, SERPINB8, CYB5B, TCF20, HPDL, BTF3L4, DUSP6, SF3B3, GALC, NFATC2, TMX4, TEAD4, CALM1, TTLL12, PACS1, CARD10

Study: GSE197555
